sulindac-168
Homo sapiens, Harmonizome dataset CMAP Signatures of Differentially Expressed Genes for Small Molecules

Set type: small molecule perturbation
Association: gene-small molecule associations by differential expression of gene following small molecule perturbation
Measurement: gene expression by microarray

Increased expression (100):
INPP4A, ABLIM3, PMP22, ACSL6, TIMM22, HS6ST1, HOXA5, MACIR, ZNF839, MBD1, TJP3, TAP1, FBLN1, MRE11, GML, SLC17A7, L3MBTL1, SMIM8, RNFT1, PHLPP2, ASAP3, GABPB1-IT1, MED13L, DYRK4, DELE1,
PPP1R10, H2BC5, ARR3, EXOC7, PAWR, LMF2, CEP57, TEAD4, MYOZ1, HBB, PDE8B, OPTN, JUN, CLEC11A, C2CD2L, NOC4L, MTF2, TTLL4, KRT2, ADM2, MMP19, SCYL3, PDE6D, NEU3, PDK3,
AQP3, BICD1, SCD5, NAB2, CHN2, CBX8, PCOTH, ZC2HC1A, FUZ, WDR19, STARD13, NFKB2, FASTKD4, APBB2, LENEP, PCYT1B, CFAP74, ZNF473, NMRK2, RAD17, CD2, PLCXD1, FZR1, SLC16A2, MLXIPL,
AVL9, LARP7, MTMR3, SFTPB, SIRT2, POM121, UNC93B1, CYP1A1, CES3, RAD51D, CACNA1H, PIP5K1A, INSIG1, CADM3, NEBL, SIRT3, SYF2, ANO10, PAX8, EPB41L2, PISD, MIA2, SASH1, GRM8, ARHGEF10

Decreased expression (96):
ACAP2 ADIRF ALPK1 AMN AQP8 ASCC1 ATAD5 BAHCC1 CCDC85C CCS CD79A CD82 CEBPE CEMIP2 CENPO CHRNA2 CHRNB2 CHST12 CHST5 CPNE7 DDB2 DLK2 DUSP13B ELMO3 FAM153A
FAM76A FGD1 FLJ11710 FOXRED2 FYCO1 GASK1B GAST GJA9 GLMN GPR35 GRIP2 GTF2I HDAC5 HDAC7 HELLS HIVEP3 HOXC11 HSD17B3 IFIT3 IL2RG KCNMB2 KDM7A L2HGDH LILRA6 LIMS2
LINC00312 LRP3 LSM14B LY6G6C MAPK12 MAS1 MNT MPPED1 MSX1 MUL1 MVP OMG PAK1IP1 PCDHGA1 PEMT PHC1 PIGR PKD2L1 PKIG PPP2R3C PRMT3 PRODH2 PROP1 QTRT2 RAB4B
RBM47 RBMS3 REM1 RLBP1 RRP1 S100P SGK2 SH2B3 SLC7A9 STARD3 STEEP1 STX1A TBXT TGFBI TSNAX TUBA4B UBE2L6 WASF1 XRCC2 YAF2 ZFHX2
